Set: TAOK1
Species: Homo sapiens
Database: Harmonizome dataset LINCS L1000 CMAP CRISPR Knockout Consensus Signatures
Description: TAO kinase 1.  (NCBI Entrez Gene Database, 57551)
Link: https://ncbi.nlm.nih.gov/gene/57551
Set type: gene perturbation
Association: gene-gene associations by differential expression of gene A following perturbation of gene B
Measurement: gene expression by L1000 assay

Increased expression (250):
TFF3, PUF60, LAMP5, MAP7, SLC39A8, RNASE1, CHI3L1, AMH, APLP2, HPGD, PLK1, IMPA2, GREB1, RPS4Y1, ESR1, SCGB2A1, LAPTM4B, CLCA1, DLK1, CD36, AHR, CDCA4, NUSAP1, ETS2, MCUB,
SPINK4, PCP4, SERPINI1, KRT8, FBXO21, ANPEP, SUCLG2, UBE2S, DNAJB6, ATP8A1, SLC25A13, EMX2, MPZL2, TPPP3, RAPGEF5, MBOAT7, MTERF3, GPR37, UBE2M, H2AX, LSM5, HOXA10, ALPL, TMEM14B, SDC2,
SLCO1B3, LGALS1, NPTX2, LZTFL1, TMEM38B, DNAJC15, EPAS1, ENPP2, CYC1, EXPH5, PCCA, NNMT, CHST2, SST, COPS7A, WFDC2, PLA2G2A, MYO1D, LDOC1, DYNLL1, ACSL5, MARCKSL1, CDKN2C, AKR7A2, HAT1,
PRMT1, GCG, TMEM158, GNG10, NR2F1, DEFA5, REG1B, IGFBP4, CCNB1, SORL1, PTTG1, CPE, PPP2R1A, PRPF31, HADHA, RPIA, NPC2, ECI2, CYP2B6, NDRG2, REG3A, TIMM17B, GREM1, MUC2, ALCAM,
MSLN, ZG16, MFAP2, NR3C2, HPRT1, PRDX4, PLP1, ADH5, NRGN, HPGDS, ADH1C, OLFM4, IGF1, HDAC1, MEIS1, PDGFD, GGH, SHMT2, HSDL2, HMGB3, CCNA2, AARS1, RPS5, CXCL14, NDP,
TRMT11, EPHB2, OIP5, NMU, HMGN2, CDKN2A, BASP1, RPA3, MTR, CIT, F2RL1, GRAMD1C, CDC20, FMO5, CCNE2, THOC6, PSIP1, ID4, PSAT1, CDKN3, ZNF226, KLK6, HYOU1, IARS2, PPIB,
MLPH, NUCKS1, ZSCAN31, AIMP1, PRDX2, LMNB2, ENC1, POLE2, OGDH, TMEM106C, ANOS1, CNIH1, PLAT, UGT2B17, HNRNPA3, MT1F, DTWD1, TPI1, PTP4A2, UBL3, MYCL, DPY19L1, SUB1, C8orf33, SLC25A6,
ENO1, NINJ2, FANCL, GMPR, DESI1, PLA2G12A, SLC47A1, CGRRF1, TPSAB1, ASF1B, CPVL, ADORA2B, DEFA6, MMRN1, RAB1B, NELFCD, HOXB2, SLC26A3, MT1E, SLC25A11, HMGB1, UQCRC1, FCER1A, MTCH2, SOX17,
LRIG1, TRMT5, EFHD2, CDS1, DPYD, TFPI, RANBP1, SLC35A1, MANSC1, DLGAP5, FOXF1, SPC25, ATF1, IFITM3, PLPP3, NECTIN3, C4BPA, ABL1, MCM2, TCTA, YTHDF1, EDN3, ALDH3A2, NDUFC1, SDF4,
COL14A1, MEST, GANAB, SMARCB1, CLDN3, TRIM28, SRPRA, TSPAN6, PCK2, HPCAL1, RAP2A, LSR, IPO5, GLB1L2, TCF21, HSPBP1, CRLF1, SIVA1, BANK1, COXFA4, LGR5, CD302, NUPR1, GSTA1, CD40

Decreased expression (250):
PCNA, LTF, S100A8, TXNDC9, S100A9, G0S2, GALNT14, H2AC6, CRYAB, JAG1, HSPA6, EIF5B, CXCL8, DUSP5, GADD45A, CAV1, LGALS3BP, HMOX1, BPGM, CAV2, AZGP1, ISG20, GPRC5A, UCHL1, CTSZ,
DIPK1A, ADM, PIP, SAT1, ALOX5, PFKFB3, TRIM22, TRIB3, PMAIP1, CXCL5, IL32, HSPA1A, CFB, TFPI2, CD58, IL2RG, PTHLH, ERAP2, ATF3, H2BC12, PGGHG, TM4SF1, ZMAT3, SIRPA, POLR2D,
LAMB1, TNFAIP3, CHAC1, CYP1B1, DKK1, AKR1B10, AKR1C2, MGP, FGB, C5AR1, MVP, EGR1, HDAC9, KLF6, TUBB2A, JAK1, YPEL5, ANXA1, LHFPL6, THBS2, PLAAT3, CSTA, TUBB2B, DNTT, RREB1,
HGD, MXRA5, IFIT3, FGG, LBH, CDS2, ENAH, TNFAIP8, ASS1, NRCAM, CEACAM6, GBP2, RIN2, EMP1, AKR1C1, CNOT4, UPK1B, KRT17, AFF1, CDKN1A, AKAP12, CEACAM1, ORM1, RHOB, COCH,
FLRT3, SLPI, SLC16A4, PPP1R1A, ELANE, TNFSF10, IRS2, IFI27, NCF2, XIC, AZU1, NAGK, SLC2A3, IGFBP6, DNAJB9, STK38, ITGAM, COL11A1, SLC5A6, SRC, SCGB2A2, KRT15, IGF2R, TRIM16, OGA,
ADA, CAST, COL15A1, GRB7, ME2, FYN, JPT1, TM4SF4, GULP1, FHL1, ZFAND5, TOB1, LPAR6, LRRFIP1, IFIT1, CYBB, PANK2, CXCL11, INHBA, TPM2, FNDC3B, ECM1, HECA, CCL20, PLAUR,
DHRS7, ANXA2P2, BMP2, SERPING1, TALDO1, ARMCX3, IFI44, ANXA3, JMJD6, MNDA, DEFB1, LMCD1, OPTN, IL1RN, TRIM14, ASPH, ZMYM2, MPO, PRAME, MFSD1, BCL10, VLDLR, BLNK, F5, FXR1,
ZFP36L2, RAB8B, C14orf132, MMP7, CXCL13, AKR1C3, ALOX5AP, DMXL2, EFNA1, TENT5A, XCL1, CTSG, ALDH1A3, CSF3R, DDIT3, PDZK1IP1, CASP10, ITCH, IER5, LAIR1, TMEM140, ABHD4, KHDRBS3, MZB1, AKAP9,
TWIST1, STAB1, CIDEC, MX1, POSTN, IGF2BP2, NRIP3, TCP11L1, PSCA, NUDT9, FXYD5, GLRX, ALDH7A1, TSPAN1, NOP56, CAPRIN1, CDK14, OAS1, DNAJB1, SYNE3, ACACB, POPDC3, TFDP2, SLC7A7, IL1B,
ADIPOQ, N4BP1, PDCD10, SLC4A1, ATRN, CRK, SORBS2, RSAD2, IRF1, KMO, MGLL, RCAN1, PDE4B, HSPB1, EGR2, UPF2, CITED2, KIF5C, VAMP5, ACSL1, FOSL2, RANBP2, UBAP2, FYB1, SCEL
